Set: MAP2K2 knockdown 96h A549
Species: Homo sapiens
Database: Enrichr library L1000 Kinase and GPCR Perturbations
Set type: genes differentially expressed after knockdown, knockout, mutation or overexpression of the named gene
Resource: https://clue.io/

Up-regulated or higher (300):
TAS2R16, EFNA5, BMP8A, LINC01558, KIAA0408, SMG7, PTPRU, HOXD9, RBM34, TNP2, OR2J2, IKZF1, ST8SIA4, SOX30, EXOSC1, BTRC, PACC1, ZNF471, RAB30, SEMA3D, PARD6B, TBC1D29P, NPR2, GABRG3, AP4E1,
GPLD1, ARHGAP35, PYGO1, DGKE, ZNF549, DNTTIP2, MYBBP1A, SPATA6L, RRS1, MYEF2, ZNF287, PCNX2, ALLC, CHRNB3, S100G, LATS1, GRIN2B, ZNF460, IFNA8, ZNF484, EPOR, CPLX2, NPBWR2, MORC1, TLL2,
MAU2, GPR68, PBOV1, FBXO38, ANTXR1, LPAL2, SOX5, MTMR7, SLC9A7, GRK4, TNFRSF4, GSC2, ADRA1A, CYLC1, PWAR5, DRD3, MROH9, CNGB3, OR2W1, DIAPH2-AS1, GARNL3, FCGR1A, PRDM9, HSD17B3, PPBPP2,
PLA2G2E, MOS, PCDH11Y, LOC1720, NGDN, TRBC2, PCDHB17P, PRDM16, MEGF8, RPL7, JAK3, CNGB1, TRAF3IP2, GRM7, SLC7A5, GJA9, LOC57399, PSG11, XIAP, BTG4, TAF7L, LOC100287483, SPICE1, HEXA-AS1, FAM186A,
NEU2, ZNF407, DOCK5, NCR1, CNKSR2, TAAR5, LOC100130741, ZNF576, ARSB, LARGE1, RNF32, CSN1S1, SPTLC3, PRKCG, MAGEB4, PPIAL4A, ZNF280A, MGAT5, STK38, TNNI3K, NIPAL3, LRP6, GNL3L, ATP2B3, BTF3P11,
MTF1, TBL1Y, RNF40, PVT1, SLC6A2, RNFT1, LBX1, HES2, ZNF79, PURG, OR7E156P, GLRA1, ADAM22, RPS6, FOXD3, FSTL4, LOC100507164, ADAMTS20, PDE12, PSG6, ADAM3A, XYLB, PTH, B3GALT2, RARS2,
ZNF695, CEACAM21, TLX2, IL21, OR3A1, CHRNB4, TSSK1B, PCDH11X, PRDM13, NR2F6, ZNF749, LNPEP, SLC5A4, IL10, IFNA21, TRMT44, C5AR2, FAM13C, KLF17P1, DDX28, CC2D1A, GPR32, ATXN3L, PCSK6, LILRA3,
TTTY2, MUSK, ZNF391, MTNAP1, PHAF1, MYO7B, FLJ21369, GNAT2, PDE6C, SBF1, SPACA1, ACSL6, NECTIN1, CHRNA4, LOC730227, RECQL5, MDM2, MLNR, KRT38, ST3GAL1, YY2, KIAA0319, SCAND2P, KIF25-AS1, CRYBG2,
NOP14-AS1, ERBB3, CCAR2, RGL1, GP5, COL19A1, RAD21L1, THPO, DHX34, NPVF, OTUD7B, OPRM1, EXOG, RPL37, SLC25A30, SLC18A3, MED25, ARHGEF12, NACA2, SH3TC2, HUS1, GCM2, SCN2B, HS3ST3B1, LDHAL6B,
VENTXP1, TAS2R7, SP2, DLX4, LOC100131298, F2RL3, DNAH3, RPS6KA6, ITGB5, VPS33A, USP53, TBC1D22B, PLEKHH3, DMP1, ZNF157, ADCYAP1R1, MC3R, CPLANE2, ZNF174, SPAM1, ASIC3, PLAA, SLC45A2, ARHGAP1, LZTS1,
LCOR, CDKL5, GPR135, CDK5R2, OR2J3, TAS2R14, CASS4, BAIAP2L2, ADCY10, KCNK15, HTR1E, B4GALNT1, ZNF81, ACOXL, ZNF614, H2BC17, ZBTB7C, NAG18, KNL1, PHF24, SPATA31C2, GAS8-AS1, PCDHGA11, SLCO1B1, BTN2A3P,
GREB1, TEF, TMC7, AKAP4, RFX3, RAB40A, NOL10, CDX4, ULK4, PMS2P4, PLA2G2F, PPP4R4, FETUB, URB1, CALCR, FLJ13224, PPP4R2, GON4L, TMOD2, CCDC82, RECK, DLGAP1, AKIRIN2-AS1, CYP2U1, NPY2R

Down-regulated or lower (300):
YIF1B SNX4 DLG4 HTR1D VIM ETV3 HLCS KIF22 RGS12 BORA BCS1L SLC25A40 ING2 MYH15 SMIM14 FBXO5 CCNT2 ZFPL1 MNX1 EEF1A1 LRRC3 APOOL SSR2 JPH2 PHGDH
DISC1 GJC2 PCDHA9 AVP MAP2K2 MAP3K10 UCN C14ORF56 SCTR PLK4 ZBP1 RBBP9 GRK1 CCIN FBXO21 DSN1 RPS23 TIMM17B RPL7A KDM4D OBSCN SLC25A23 MCMBP ACADS MYF6
CCDC15 SUPT20H TLE6 DKFZP434A062 CCDC71 CENPF SUGP1 DNPEP CTRL SAMD14 RXYLT1 WDR55 UBE2N EPO NRF1 ANGEL2 BNIP1 OCRL RALY BRD7P3 COQ6 HNRNPC ABCD4 SLC9A5 APBB1
KRTAP5-9 MOSPD3 CTRC COTL1 PDLIM7 MRPL33 BOK TNFSF12 SIRT5 PRSS1 DMC1 SNTG2 OAZ1 BCL2 BUB1 NUBP2 LINC01565 RPL9 MOB4 NEUROD2 NCAPH VPS53 FLJ11710 NPHP4 RPL23A
CDC25B CLASP2 FANCA PGM3 COQ7 ZC3H7B KLHL12 RPL30 ZNF609 SULT1E1 KRT85 NPRL2 PPP2R5D DCUN1D2 RAD51 CUL3 TPSD1 DTYMK MATK IKZF4 KSR1 TRIM17 ZSCAN5A PLPBP KCNA6
ACOT8 GMPPA RPL32 SPPL2B RGS7 IQCK GPR50 STX2 SIGLEC7 DCAF15 RNF126 CASR CPNE7 COPE LINC00260 SLC33A1 CCNB2 ANKRD2 SNX6 PITX3 KHDRBS1 HJURP NCAPH2 S100A5 LINC01963
GMEB1 LGALS1 RPLP1 BMP10 SPINT3 OR12D2 LYZL6 CLCN1 CROCCP3 ACTR5 ZIC4 KIF20B SND1-IT1 CLDN14 GOLGA1 PCIF1 FAM110D TXNRD2 SHPK PIWIL2 TPPP PRR14 CIB2 DCAF1 HDAC3
TACR1 KIR2DS5 LOC80054 ADH5 RPS18 TRAIP RANGAP1 ADAMTSL4 FOXN1 QPCTL ATG10 FTL ZNF639 CCT8L2 GTSE1 SGTA WDR62 APAF1 PFDN1 URI1 TIMELESS DPYSL2 PRRC2A FBXO3 BMP3
UNC119 CAMKK2 PCBD1 ZNF76 AMH EIF4EBP1 ADCK2 PMS2P2 MKI67 LOC100131532 CHRNA6 BIN3-IT1 VEGFB MAP7D3 HOXB3 CEBPB PPM1G POU2F2 ICMT NT5M CACNB1 TBX10 MCM9 INPP5K DTNB
RPLP0 SPAG5 HTT PLCB2 HUNK TFAP4 TAFAZZIN RPL39 CFL1 PHLDB1 PFKFB4 MTA2 YIPF1 KANK3 NFKB2 MTG1 PDGFB COQ2 LOC100507284 ANXA2 CCDC28B SLC9A3 IARS2 CHRNA2 LOXL2
DNAJC4 HSPA1A ACTG1 AQP2 SEMA6C ENOX2 RASGRP2 CHAF1A CACTIN ROBO3 ALDH1A1 NEURL1 UFSP2 NCR2 HAUS5 PRSS53 BCL7C CANT1 MRPS14 FNDC8 RAD17 EFCAB11 CDC25C PSMD9 AXL
MEF2D RPS10 GABRQ N4BP3 PIN1P1 NPFFR1 PCDH1 PAK4 PSME1 SMG6 CHRNA10 LOC100294145 NLGN3 RPS4X WDR25 MLL4 LMO1 TPM1 FAM114A2 B3GNT4 STARD8 RNF121 UCP3 NCAPG NYX
